# AB-12-IS33_1uM

Organism: Homo sapiens
Source: Harmonizome dataset NIBR DRUG-seq U2OS MoA Box Gene Expression Profiles
Set type: drug perturbation
Association: gene-drug perturbation associations by differential expression of gene following drug perturbation
Measurement: gene expression by RNA-seq

Dose=1uM, Melphalan (Novartis, 460612)

Increased expression (682):
CYP4F2, MT1E, MT1X, MT2A, IRGM, STMN4, POLR2L, HBA2, CCDC85B, RPS18, PRDX1, GAST, KRT17, PIKFYVE, JPT1, CLU, TMPRSS9, ISG15, ASMTL, HSPA1A, ATOX1, KRTAP2-3, TMEM205, CKB, TNFSF9,
PHLDA2, FAM89B, TUBA4A, RPS5, CYP4F3, CITED2, IER3, PRPH2, CSRP1, RPL35, RAB3C, RPS10, ATP6V0B, UPP1, MYL12A, CALY, RPL18, RHOF, GOLGA7B, GNB1L, RPLP2, FHOD1, MICA, SF3B5, CCN2,
TUBB2A, TTC9B, PCSK1N, TIMP1, FBXL15, MSRB1, RHOB, CARD19, FSCN1, HPCAL1, HLA-DMB, ELOB, ATP5F1D, SLC25A21, IFI30, PLK3, ZNHIT1, MRPL13, BCAS4, SLC18A3, FTCD, EEF1D, OXLD1, CDC20, SDC4,
CBR1, MMP10, RPL36, THEM6, TUBB2B, RPL38, CSF3, RPL8, KCNQ2, CLDN4, COX6A1, UBB, CIB1, CD70, GDAP1L1, EGFL7, PLCD1, ETHE1, A1BG, CAMKV, ANTKMT, GPX4, RPL32, UBE2QL1, SLC6A3,
RPS16, ROGDI, RPL3L, SRXN1, RPS21, UBA52, IER2, CHST8, PPM1J, CYTH4, METRN, SYNGR2, ATP1B2, MAPT, DNAI1, IGFL1, C11orf86, RPL37, HES6, AVPI1, SERTAD1, RPS19, FXYD7, RPL18A, EFNA3,
MT3, SERPINE1, TMEM256, RAB24, BLVRB, NEFH, DUSP12, CCS, APEH, MAP1LC3B, RPL27, FAM229B, RND3, RNASEH2A, HPCAL4, TUSC2, HBA1, HMOX2, EIF4EBP2, GSN, ZNF593, IL18, MPG, KCNK9, PGP,
OAZ1, TRIM9, MT1H, COL26A1, GSTP1, RPL11, CLEC11A, PCSK2, MAP2K3, RSL24D1, GCAT, CRTAC1, RRAS, GNAZ, IFT22, UBL5, ATP6V0D1, SPSB2, NR1H4, NANS, IMPA2, RPS15, LMNA, EHBP1L1, MAPK8IP2,
SYP, GABRD, IDH2, PLAUR, FGFR1, CDKN3, LGALS3, ARC, PPP3CA, JMJD4, ROPN1L, S100A6, PTGES, AREG, IL1A, MRPL41, ARID5A, SYT5, RPLP1, ASL, METTL23, ZNRD2, HES7, DGCR6L, RPS28,
TXNIP, BOP1, RPL19, POLR2H, TSEN54, VKORC1, SELENOM, NTHL1, LRWD1, OBSL1, RPL23, CPA4, FXYD1, PPP1R18, ADCK5, ACAA1, ATP5MC3, UBE2L6, EMC9, TOMM20, PGF, ACOT7, POP7, SLC6A17, HTR3A,
C19orf81, PCDH1, TXNRD1, AAMDC, NDUFV1, SOD2, TMEM38A, MRPL36, CDKN2D, CHPF, PMM1, YIF1B, KRT34, SOWAHC, SLC33A2, RPL26, TSTD1, SH2D3C, ACSS2, CHGA, IFT43, ATG4B, BOLA2B, HLA-F, PITPNM1,
METRNL, EMILIN2, OCEL1, PINK1, HAGH, CARHSP1, LYPD3, RUVBL2, EHD4, CNFN, GALK1, TRAPPC6A, CALN1, PRADC1, ARG2, RIPPLY2, UQCRH, PLK5, ARRDC4, PODXL, FAM187A, RPL28, PYCR3, MYEOV, SYT7,
ID1, MRPS34, RHOC, PSMB9, SLC1A4, FAM234A, NAA38, NOSIP, GPRIN1, OSBP2, SMPD3, NDUFA3, MKNK2, TCEA2, CXCL8, HID1, DHDH, KCNG1, FBXW5, MAP3K14, KLC3, ETFB, RPS14, CPLX1, YIF1A,
WDR54, CYSTM1, DNAH3, MAP1LC3B2, TCTA, CDK5R2, POLR3H, NUDT18, PPP1R35, FLNC, PIM3, ACADS, PEX16, EFHD2, DHRS2, SNTA1, IGSF8, NFKBIE, CREB3L4, BCL2L12, OTOP2, ERRFI1, NQO2, IFT57, SH3PXD2A,
ZNF530, SNAPC1, HAP1, DLL3, SLC2A3, ABCA3, MGAT5, EPHB6, C11orf96, GDF15, KREMEN2, SREBF1, RPL30, COX6B1, DALRD3, ABAT, RIMKLA, CHCHD7, MAN2B1, KHK, DCXR, CCND3, NDUFB10, RPS3, IFI27,
DAGLB, GPRC5A, CHTF18, AIG1, ARL14, EMD, DCBLD2, COL5A3, SYN1, CLTB, LRRC38, POMGNT2, TMEM158, NTMT1, MFGE8, SNRPD2, RPS27, INTS11, CDPF1, RPS6KA1, ASAH1, CEP131, BRI3BP, CYB5R1, CRISPLD2,
LRRC20, RNASET2, SNX8, CAMK2N2, PPFIBP2, CDR2L, ALAD, MAX, CRYM, MT1F, MAPK8IP1, PPP1R1A, SHD, TAC4, ZNF90, ZMAT5, B3GAT3, TMSB10, NFKBIA, UBE2S, SH3PXD2B, KATNB1, PPY, TCN2, MECR,
ZC3H12A, CIAO2B, PROSER2, ACOT4, TMC6, HBEGF, DST, S100A4, REX1BD, HLA-DMA, TUBB4B, MYO9B, GGA1, RPL12, VIPR1, PDLIM4, MTSS1, CRLF1, RPUSD2, RHBDD2, NDUFAF3, JMJD6, CAPN5, IER5, RPS29,
PLXNA3, MRPL55, WSCD1, CALCOCO2, RPL9, RPS24, ERCC2, CDC37, BCL10, RPS26, NMNAT2, PLAT, KLF6, MDH2, SLC39A3, ANKRD1, HDDC3, PAOX, NPDC1, GPR3, MAPRE3, LINC02210-CRHR1, PRDX5, PI3, TMEM145,
CYCS, PPP1R16B, CBX7, NCAM1, TRAP1, ABHD10, IL32, ZMYND10, CCDC184, DRC9, TMEM177, LRRC73, REEP6, TMEM141, FEM1C, STC1, RPL27A, PCYOX1L, ZNF296, C2orf81, CDC42EP4, MOSPD1, CYP1A1, BIRC3, MAFF,
ELOVL1, FRG2C, STK17A, MSX2, SPANXB1, HEMK2, SLC26A6, SLC25A39, MAP1S, ENO2, RABAC1, NEBL, SLC44A3, TUFM, PUSL1, FASTKD4, COX5B, ARHGAP9, EPAS1, FAHD1, GPS1, RRP9, DUSP2, ALDH3A2, LOC112694756,
RPL10L, KIAA0930, LPCAT3, CDK2AP2, AQP3, RGS10, IMMP1L, PARP16, TMC8, COTL1, OPN3, MLF1, TMEM198, SLPI, INAFM2, TIMP2, DNAJB1, SDF2L1, RELL2, ESRRA, PNPLA2, SYTL3, KCTD17, CNN1, SNCB,
PREB, NAA10, NDUFA11, FAU, IGSF11, RPL29, GTF2B, ABCG1, SLC30A3, BRINP1, LAYN, PLPP6, C17orf58, ZFP36, CISD3, ASB6, MSRB2, KIF20B, PSMD3, RAET1G, RNASEH2C, TMEM225B, ZMIZ2, IFI6, TBC1D7,
OSER1, STUB1, SCAND1, POLR3K, PREX1, AIF1L, ARHGAP26, FNDC4, TMEM255B, CARS2, TTLL1, SDHAF1, TMEM270, IFT27, NIT1, SYNJ2, OASL, CD274, PCMT1, RNF24, SMIM29, SCRT1, ATG2A, PRKCG, EEFSEC,
RTN2, B4GALT1, TALDO1, OLIG2, FOXO1, COMMD6, LSM10, IDH3A, MT1G, MPZL1, TMEM179B, FLNB, SUCLG1, ATG101, FAM131C, PIGH, SH3RF2, ID4, UROS, TXNDC17, STEAP1, FGFR3, CYFIP2, PCDH7, CTDP1,
DPM1, SLC66A2, SPPL2A, TINAGL1, GDF11, NPTXR, NRTN, UNC13A, RPL10A, UQCR11, PAQR4, KDM4D, RIC1, GRTP1, PTTG1IP, HLA-DQB2, TMEM59L, DTX2, RUNDC3A, SRD5A3, PROCR, HAGHL, PPM1E, EXOSC4, ACAP1,
TPPP, PRKCZ, NAB2, GNA12, RAP1B, DISP2, C6orf52, STOML1, SUSD4, SCO2, RAB3A, SLC16A6, RTKN2, AK1, SPAG4, WHRN, COMMD3, CLSTN3, RHPN1, URGCP, TSPAN33, EHHADH, TRIB1, CXXC1, LCLAT1,
UNC5A, GPAA1, SFR1, GPD1L, MYO1E, RSPH1, RPS17, EDEM2, RPS25, LGALS1, SGTB, FRMD8, RPL39, PTGS1, DHRS9, MAST3, TMEM151A, TMEM120B, SLC25A19, STK17B, NOXA1, ST6GALNAC4, PAIP2B, PGPEP1, IFT88,
SLCO4A1, SH2B2, TAF10, ADGRE1, PRR5-ARHGAP8, MYZAP, SMOX

Decreased expression (1026):
SERPINH1, CLPTM1L, AP1M2, TRIP6, PCLO, TPM1, TUBB, PDLIM1, NNMT, CCDC80, PMF1-BGLAP, CDK4, HDGF, TYMS, PARVA, HAPLN1, NUPR1, DTYMK, KRT75, TMSB4X, CMTM3, ADI1, FHL2, SMARCB1, SCARA3,
LSM7, GNAS, PHF19, MFAP2, PCBD1, CENPM, GTF3C6, TUBA1B, KLK6, FSTL1, PSMB5, MAGED1, CTSC, GNB1, SUMO2, TFDP1, MTHFD2, STMN1, CSDE1, MEPCE, RNF103-CHMP3, EDN2, GPC6, MCM3, ANP32B,
PTMA, NUCKS1, PEF1, ANAPC16, CXCL14, AXL, FUCA2, HSPB1, KPNB1, COMT, ANO2, ANXA8L1, APEX1, MRPS7, COMMD7, EIF4G2, ILF3, ARID1A, IRAK1, HNRNPC, AMIGO2, KCTD15, HCFC1, SPARC, MMP2,
HRNR, GSDMD, RBP1, CKAP4, HSP90AB1, TRPM2, BIRC5, SNRPC, PHLDB1, SPAG7, PCLAF, KCNMA1, MAGED2, UFC1, YBX1, COMMD4, HNRNPUL1, HNRNPAB, RAB34, HNRNPA2B1, SERTAD4, SLC12A7, C1orf198, BABAM1, MPDU1,
BRK1, RCN1, EPC1, ST6GALNAC5, DNAJC9, MCRS1, ARPC1B, UBTF, ACKR3, TNNT2, CHRAC1, ERG28, HIGD2A, MAP3K7CL, MDK, SSRP1, RAN, MCM7, SMIM10L1, WDR13, EI24, RANBP1, NPM1, C1orf53, SDR39U1,
CNPY3, STOML2, KRT81, SMARCD1, NELFCD, TAGLN, HNRNPD, NCF2, TAX1BP3, MTA3, SERF1A, CHD3, XRCC6, CIZ1, RBM3, CRYAB, COL1A1, MTHFD1L, PDLIM2, PFN1, XRCC5, BEX3, MCM5, PTBP1, SEPHS1,
IFITM3, SYNPO, SRSF3, FLII, UQCC2, HAX1, ATN1, YBX3, SZRD1, CENPN, MAGED4B, MOV10, CCDC97, PIGW, JTB, GLS2, KRT80, NQO1, EEF1A1, MAB21L4, SRI, C12orf57, BID, TGFB1I1, NONO,
RPN1, ZNF580, TNS3, TXNRD2, FKBP3, ITPA, EWSR1, CDKN2C, GPC1, U2AF2, TPGS2, MSANTD3, CSE1L, COL16A1, HRCT1, ZCCHC3, TUBB6, PSORS1C1, USP22, PLP2, NDST1, RHOBTB3, CKS1B, REPIN1, DNPH1,
PSMC3, HOMER3, LTAP1, CTDNEP1, UBAP2L, PLAC8, PUF60, NEK6, UTP20, RHNO1, RBM10, EMP3, PDIA6, S100A2, IDH3B, MED16, USP5, PCCB, CD151, CRTAP, RAB15, MRPL9, LMAN2, TNNT1, DMKN,
UNKL, TRA2B, CCT3, SPATS2L, HDDC2, PLK2, TRMU, ASXL1, BORCS7, SYDE1, PSMD8, ZFYVE26, SRSF2, RAB43, LOXL4, MCM6, TOMM22, UBE2E3, MARCKSL1, MEA1, DNAJB12, NUDT15, C22orf39, SF1, HDGFL3,
GPATCH4, ZXDB, EIF2AK2, C8orf82, ELAVL1, UNC13D, CDK6, JDP2, RNF7, PIGT, TMED1, UGDH, CAMK1, LTBP3, LYPD1, IQSEC2, MRPS15, SIRPA, SHMT2, MAF1, PHGDH, FIS1, UNG, PRPF8, EMC1,
CDK2AP1, NDUFAF8, LANCL2, RBX1, ZNF428, PEX14, TIMCC, PARP14, DNAJC5, PLPP4, EDIL3, NREP, MYBL2, NME4, MORF4L1, PTRHD1, RPS27L, NSD2, BOD1, INPPL1, PSMC4, HINT3, OLFML3, SHISA5, SSR2,
CDCA8, PON2, KAT5, YAP1, RCC1L, PFN2, SMG9, CAPN2, LRRC41, APOBEC3B, TPM4, PARP2, NDUFA10, UBE2C, ABCB9, DYSF, WNT5B, WASHC2C, FOXM1, DNAJC15, HDAC7, GNG5, WDR5, PCBP1, CZIB,
COPS6, C5orf46, SMG5, PDAP1, DXO, GPX8, PPP1R14B, IMMT, IFRD2, SFPQ, RBM14-RBM4, SNX5, HNRNPK, ANXA10, SLTM, SPG21, DPP3, VPS51, RBM4, ANTXR1, RPRD1B, FRMD5, DDX39A, VPS52, ZNF511,
DNAJC11, SCRN1, TLE5, DMAC2, VOPP1, KEAP1, TCF25, PTPRA, ARHGEF11, MTCH1, MOB3B, NUP62, RCC2, YWHAE, LCTL, MICALL1, PSAT1, TMEM18, DAZAP1, PCBP2, PSMB6, MTHFD1, C8orf33, MRPL49, LRRN1,
SRMS, JPT2, RRM2, TOR1A, PNMA6A, TSPAN31, PDCD2, FEN1, ARFGAP2, PGM1, TMEM101, CENPH, NDUFS3, ZWINT, CAV1, MSI2, PPP4C, RBFOX2, AOX1, RNASE12, EMC10, LYRM4, UBE2Z, B4GALT2, TENM2,
QPRT, RAVER2, NT5C, ST20-MTHFS, TSR2, SUN3, SF3B3, MAP3K20, RAB3GAP1, DCPS, USP13, NPPB, PRKRA, MAGEA4, CENPF, DNAJA1, RNASEH1, SNX12, CNPY4, RTL8A, BANF1, CAPZA1, DNAJC8, CHCHD5, BMP4,
PEA15, PODNL1, LSM6, TUSC1, ANXA2, XBP1, RFLNB, MED28, PEMT, HMGN2, PSMB8, STARD8, DHX38, SMYD2, CC2D2A, ZNF618, CBX5, HDLBP, TMSB15C, TMPO, SOAT2, HOXC11, MFAP5, DEK, SNX17,
DDIT4, CDC123, VIM, TRIM28, CNN3, ARHGEF40, POLDIP3, PDIA3, MAGEA8, HPS4, PRR5L, TXNDC5, LONP1, DTX3, APOBEC3C, ACOD1, MED24, DDX6, SUGCT, ERBB2, ZNF740, STK25, GINS2, PHF5A, CCDC50,
AURKA, PDE7A, POLR2M, EXOSC1, NAP1L1, WDR18, TCF7L1, SPINDOC, SUV39H1, ING4, TBL1XR1, MSMO1, ZNF326, MLST8, TBC1D5, COPRS, TP53, NOB1, CDC45, SORBS3, KIF22, SHOC1, ANAPC7, NASP, TNPO1,
RPL22L1, CCNB2, UBE2V1, RNASE3, ECHDC1, RARRES2, TLR4, TCP11L1, ZNF655, NFYC, CDCA5, HMGB2, KCNJ3, COL4A2, TXN2, SERPINB6, FRMD6, RNF144A, TMEM39B, CALM2, BNC2, ARPC2, SPRYD4, CCNG1, CTSL,
NFIB, CALR, RNF5, YLPM1, TMEM97, GPR87, TRIR, BAX, PXMP2, COX20, ZFHX3, NEK7, BDH2, CCT6A, SPCS2, SESN1, INTS14, HERPUD1, QKI, WSB2, CIAO2A, DDB2, TAF9B, IL7R, CMPK1,
PXDN, CAPNS1, SUMO4, DENR, PER3, MISP, LOX, FN1, RNF169, FTSJ3, ZBED3, CDCA3, TRIAP1, ESPL1, YWHAZ, DDX54, FOXD1, SDC2, NFKB1, PCIF1, PRPF31, SET, ADD1, HNRNPU, PLAGL1,
POLE3, SDK1, PATL1, NKAPD1, MRGBP, CLNS1A, TP53I3, LIMK2, VPS35L, PPIH, MIS18A, IBA57, ABHD16A, CCDC43, DNLZ, SLC5A6, EVA1A, BCAT1, RTF2, ADAR, CCDC102A, RNPS1, ALDH3B1, MRPS18B, TRIM16,
DZIP1, ARF3, CHST14, INTS7, HOXD11, AKAP11, DRC8, RBM39, SDC1, SLC35B2, KTN1, BCL2L2-PABPN1, PRC1, DBN1, FDX2, ERH, MRPL48, TRIP13, FXN, COA3, ARMC6, GTF2IRD2B, PLEKHJ1, ITGAE, CRLS1,
CASP4, TRRAP, YDJC, TNRC18, POLE2, ZNF827, LMO4, PABPC1, TSPO, AVEN, HINT1, DPEP3, RBM8A, HMGB3, AP1G2, PPP1R8, FTH1, NDUFS2, ANXA3, CYFIP1, PSMC5, SUCLG2, SF3A1, DHRS4, NAA60,
LARP1, DDX17, FYCO1, HSPBP1, TAF8, FKBP9, MAPK1IP1L, NME6, EDARADD, DNMT1, RAB8A, CALB2, LOXL1, FAM111A, MSL3, ZNF404, AEBP1, HNRNPA1, DHX9, DCHS2, ANAPC15, NIPSNAP2, TMEM45A, RBMS3, TMPRSS4,
CBX1, OGFOD3, MBOAT7, NDUFB2, NPLOC4, MRFAP1, PSMD7, LARP6, CCNL2, PPP1R13L, CTPS1, VAPA, VPS45, MARVELD1, CREB1, TGM1, RPL7L1, GPATCH3, EIF2S3, IPO4, HEATR1, PLK1, MSRA, MRPL30, ZC3H11A,
NDUFA9, OTUB1, RBP4, SRP14, PRDX3, PSMA7, MRPS16, DTL, HMGXB4, HIRIP3, MDFIC, CUTA, ZBTB47, LTBR, FZD2, PIAS4, ATMIN, POFUT4, GABARAP, CPNE2, DUT, BAG6, POLE4, CMBL, SHISA9,
EIF6, SYTL1, ENOSF1, TEAD2, TLN1, DPYSL3, RABIF, ACTN1, TSR1, SAMD1, PSMG2, MYDGF, BAZ1B, NDUFC1, SEPTIN7, SRPX, TARBP2, MYO19, TMED9, ACOT9, FBXW4, SACK1H, GAREM2, FLRT2, QSOX2,
FLOT2, LIF, BTBD7, CANX, ANP32A, PSME3, POLR2C, CHAC1, SMIM44, COLEC11, CUL4A, SLC41A1, TM9SF4, DDX39B, TRAM1, RBMX2, TMX2, TPST1, GUCD1, ZNF76, SLC71A2, TNS1, IGF1R, HSPA5, PHETA2,
MECP2, TSPAN6, CDK5RAP2, ARFGEF2, TIMM13, NCAPD2, SLC12A5, DUS3L, MRPL54, PTCD3, TMBIM4, PPRC1, SLC25A13, CPNE1, MGAT4B, SGF29, KHDRBS1, ZNF219, PKP4, COL12A1, TMA7, HOXC6, IFITM2, MANBAL, SDF4,
HOXA10, SND1, ABCF2, CSNK2B, NCOR2, TOR1AIP1, CLIC1, INPP5D, TXNDC15, KANK1, MINDY4, HMX2, REEP3, RBPMS2, THY1, PDCD5, CNDP2, ATF4, RSPO4, TOE1, URGCP-MRPS24, SNRPB, CHAF1B, ZNF672, INTS4,
PACSIN3, CYTL1, GATB, GTSE1, TMEM164, CHEK1, ABLIM1, DNAJC7, HNRNPDL, CFDP1, COPZ1, CSTB, C6orf15, RCOR3, ABHD14B, ELOVL6, TMEM98, GPR176, CHCHD1, ASH1L, ITM2C, L3MBTL2, RHOA, ALYREF, PDHB,
HBP1, TIMM17B, YWHAQ, GPNMB, PLXNB1, ATP5MC2, KIF1C, TRIM6-TRIM34, CALD1, ACP2, NCAPH2, EPC2, TIMM44, PRIMPOL, LSM14A, PLCXD1, BIRC7, FIGN, LMNB1, ANXA11, SEPTIN11, USP11, PWP1, GSTO2, PRICKLE2,
SLC35B1, TMED4, USP25, MYOF, PKN1, MED12, PRMT6, NDUFAB1, CMSS1, HYLS1, ALPK2, MAGEA3, CLCF1, EIF2B5, CYBRD1, SIPA1L1, NR2F2, TMED10, SARDH, ASPH, CENPV, ZMAT2, FST, ZNF207, MRPL37,
PARP3, BAG2, NPC2, LAMA5, KMT5B, SEM1, SCD, CERS2, NFATC2IP, ABHD4, TAF9, GPC4, EIF5AL1, XPO1, NUP133, POLR3C, DDX23, CDK14, SNRPA, TSKU, UBE2J1, KIRREL3, KIF20A, LDHB, GLB1,
HNRNPR, MSL1, ZNF689, TMEM218, SLC35D2, KIF5B, CTDSPL, WDR33, DHRS4L2, SF3B4, PEBP1, SLC35G1, CCDC66, NSD1, MEX3A, METTL9, PDIA4, CFH, EIF2S2, VAMP8, DKC1, NBPF1, ARLN, TARDBP, DNAJC3,
TNNI3, LIMCH1, TRIM56, PRKDC, DOCK2, CFLAR, NHP2, SERPINA1, EFEMP2, TCF7L2, SRSF9, SLC35A4, ADNP, IPO11, NCK2, ITGB5, DPP9, AP2M1, NCOA6, MATR3, PPIE, SLC6A9, RPN2, TSEN15, TACC3,
C11orf58, SOX12, PTPMT1, DIMT1, HSP90B1, PPP4R3A, SH3GLB1, NR2C2, OXCT1, NRG1, DCTN2, TIGAR, GNL3L, GSTZ1, SART3, OSGEP, UBE2E1, STARD3NL, GNPDA1, KAT2A, FUS, NDUFS6, FAM219B, EFCAB14, MYL2,
COMMD1, CUL1, MRE11, HEBP2, SGPL1, LDHA, PKMYT1, ARF5, RLIM, DPEP2, FUNDC2, MPHOSPH9, MAP4K4, SCHIP1, CTXN1, SAFB, MELK, UXT, FXYD6-FXYD2, CKLF-CMTM1, DIS3L, GANAB, IFITM1, SUPT16H, DTD1,
CHURC1-FNTB

Link: https://pubchem.ncbi.nlm.nih.gov/compound/460612
